Organism: Homo sapiens
Source: Enrichr library L1000 Kinase and GPCR Perturbations
Set type: genes differentially expressed after knockdown, knockout, mutation or overexpression of the named gene
Resource: https://clue.io/

Up-regulated or higher (300):
ACBD4, ACE, ACKR2, ADAM18, ADAM22, ADAM3A, ADAMTS20, ADAMTS8, ADRA1A, AFDN, AGTR2, AIPL1, AKAP4, AKAP8L, AMELX, ANKRD36BP2, ANP32CP, APOBEC1, APP, AQP7, ARHGEF2, ARMC7, ARR3, ASB1, ATP2B3,
ATP6V0A2, ATP6V1G2, ATP8B3, B3GALT2, B9D2, BAZ2A, BCL2, BRAP, BRS3, BTF3P11, BTG4, BTNL3, C1orf35, C3orf36, CACNA1C, CACNA1G, CALU, CARS1, CATR1, CBX8, CCDC40, CCL23, CD40LG, CDH20, CDK13,
CEP152, CEP41, CERK, CFAP43, CGRRF1, CHML, CLCN7, CNOT4, COL19A1, COL4A3, CROCCP3, CSF2, CYLC1, DAZL, DBF4B, DCLK2, DDX52, DGKE, DHRS7, DMRT1, DNAH6, EEF1A1, EIF2S2, ELP6, EMSY,
EPO, EXOC6B, EXOSC1, F2RL3, FAM182B, FAM204A, FBXO4, FLJ21369, FLT4, FSCN2, FSTL4, GABARAPL2, GALR1, GCKR, GCNT4, GDNF, GFER, GLMN, GLP1R, GNAT1, GNL3L, GOLT1B, GPR32, GPR45, GRIK1,
GRIK2, GRIK4, GTPBP2, H2BC11, H4C4, H4C8, HCRT, HES2, HIC1, HINFP, HOXD9, HUS1, IBA57, ICAM5, IFNA1, IFNA16, IFT54, IGH, IGHG1, IGLV6-57, IL12B, IL15RA, IL1RAPL2, IL9R, IMPG1,
IMPG2, KCNG1, KCNIP2, KIF24, KIFC3, L3MBTL1, LAMA1, LATS1, LMAN2, LOC100505960, LOC57399, LONRF3, LRAT, LRRC14, LUC7L, MAGOH2P, MAPK11, MAPK8, MBL1P, METTL5, MGAT5, MKRN3, MOCS1, MOGS, MROH9,
MTNR1A, MUL1, MYB, MYT1, NABP1, NCAPH2, NDUFAF5, NEUROD6, NHERF2, NIPAL3, NOP14-AS1, NOVA2, NPHP1, NPR2, NSUN7, NYX, OGFOD2, OPRM1, OR2J3, OR3A2, OSGIN1, PACC1, PCDH11X, PCDHA2, PCDHB17P,
PDE6C, PDE6H, PDGFRA, PECR, PGAM1, PGM5, PHAF1, PIWIL1, PLAAT2, POFUT1, POU3F4, POU6F1, PPARD, PPEF2, PPP3CC, PRAMEF10, PRKAA2, PRKAG2, PRKCQ, PRMT8, PRX, PSG2, PSORS1C1, PTGER3, PYY,
RAB4B, RAB9BP1, RASGRF1, RASSF8, RB1, RBM19, RBM34, RECQL5, REG1B, ROS1, RPL17, RPL19, RPL21, RPL5, RPLP0, RPS13, RPS16, RPS2, RPS3, RPS6, SAMD14, SCAND2P, SDHD, SEC24D, SEMG2,
SENP5, SH2D3A, SH3PXD2A, SIAH1, SIGLEC8, SIRT4, SLC12A4, SLC13A4, SLC14A2, SLC18A3, SLC33A1, SLC6A2, SOCS7, SPAG8, SPATA31C2, SPRED2, STK17A, STUB1, TAAR5, TACR1, TAF1B, TAS2R10, TAS2R14, TAS2R9, TBC1D22B,
TBX4, TBX5, TCP10L, TGFB3, THPO, TIGD6, TLX2, TM4SF20, TMC7, TMEM39A, TNFRSF4, TNKS, TNXB, TOP3B, TRAPPC3, TRIM15, TRIM62, TRMT44, TRPC4, TSPAN4, TTC22, TTTY2, TUT4, UBASH3A, UBE3A,
UBR4, URB1, USH2A, USP49, VHL, VPS28, VPS33A, WDR7, XIAP, ZFC3H1, ZFP69B, ZNF143, ZNF155, ZNF202, ZNF225, ZNF235, ZNF362, ZNF41, ZNF440, ZNF549, ZNF79, ZNF80, ZSCAN5A, ZSWIM1, ZXDB

Down-regulated or lower (300):
A4GNT, ABCA2, ABCE1, ABCF3, ADGRG1, ADGRG3, ADI1, ADORA1, AFF2, AGTPBP1, AKT3, ALX4, AMACR, AMBRA1, AMELY, ANGEL2, ANKRD2, ANKS1B, AP3S2, ARHGEF38, ARSD, ATP5MC2, ATXN7L1, B3GALT5, BCKDK,
BCL7C, BFSP1, BRF1, C2CD5, CAMSAP2, CARS2, CASC3, CBR3, CCKAR, CD320, CDC14B, CDC20, CDC25B, CDC25C, CDCA4, CEACAM3, CENPA, CENPE, CFAP46, CHRNB3, CHRNE, CLASP2, CLDN11, CNTN2, COQ3,
COQ7, CPLANE2, CRTC1, CRYBA1, CST8, CTAGE11P, CXCR1, DBP, DISC1, DKFZP434A062, DNASE1L1, DSTYK, DUSP13B, DUT, EDC4, EEF1AKMT2, ELL, EMILIN2, ENOPH1, EPM2A, ESPN, EXOG, FAAP100, FAM215A, FAM234B,
FAM76A, FANCC, FBP2, FBXL5, FCAR, FFAR2, FGF16, FGF6, FOSL1, FOXN1, FSHB, GEMIN4, GHRHR, GJA9, GJC2, GMEB1, GPER1, GPR173, GPR37L1, GPR50, GPR68, GRID2, GRIP1, GRTP1, GTPBP8,
GUCY2D, H3-4, HADH, HAT1, HCG4, HDAC11, HFE, HLA-DRB4, HMG20B, HNRNPDL, HNRNPH1, HNRNPK, HNRNPU, HOXC13, HR44, HRH2, HTR1A, HTR7P1, HYDIN, ICMT, IFRD2, IL33R, IL36R, IL5RA, IMP4,
INCENP, INE1, INO80D, INTS14, ISCA1, ITGAM, JADE2, JPT2, KDM5B, KIAA0319, KIF20A, KIR2DL1, KLHL1, KLHL12, KLHL22, LARP7, LILRA5, LOC100288594, LOC100506571, LRRC20, LRRC40, LYL1, LYPLA1, MADD, MAGEC2,
MAMLD1, MAN1B1, MAPKAPK3, MATR3, MAU2, MBD3, MCHR1, ME2, MED16, MED23, MEGF6, MID2, MLH3, MNX1, MPIG6B, MRS2, MTFR1, MYH13, MYO15A, NCR1, NELFB, NENF, NME8, NRF1, NUP188,
NUP214, NUP62, NUP85, OAZ2, OAZ3, ODAD2, OR12D2, OR5I1, PAGR1, PAK6, PARP2, PCDHGA9, PCNA, PDE11A, PEX10, PEX7, PGLYRP1, PIN1P1, PIWIL2, PLA2G2E, PLEKHA6, PLEKHG3, PMFBP1, PMVK, PNKP,
PODXL2, POLDIP2, PPP1R2C, PPP2R3B, PPY2P, PRDM16, PRM1, PSG11, PSMD4, PSPN, PTBP1, PTPN1, PTPN12, PVT1, RAB11A, RAB3D, RAB4A, RARG, RASA3, RBBP4, RBBP9, RBM12B-AS1, RCVRN, RGS12, RLBP1,
RPS20, RXRA, S1PR5, SAFB, SCN1B, SCN8A, SCRT1, SH2D3C, SHPK, SIK2, SIX1, SLC19A1, SLC22A14, SLC22A2, SLC25A13, SLC28A2, SLC45A2, SLC6A7, SMAD5-AS1, SMCHD1, SMG6, SMPD1, SNUPN, SNX27, SPOUT1,
SPR, SRC, SSTR1, SUPV3L1, SUV39H1, SYNC, TAS2R3, TATDN2, TBC1D5, TBL1Y, TBX1, TEX13B, TGS1, THNSL2, TLCD3A, TMEM11, TMEM161A, TMEM94, TNK2, TNR, TP53AIP1, TRBV10-2, TREML2, TRPC2, TRPC7,
TSSC4, TUBA8, TWF2, TXNRD3, UBAP2L, UPK3A, USP22, USP7, UTF1, VENTX, VPS45, WNT6, WWOX, XPO1, YME1L1, YY1AP1, ZBTB7C, ZNF205-AS1, ZNF253, ZNF335, ZNF467, ZNF76, ZNF93, ZNRF4, ZP2

Gene set: GPER knockdown 96h PC3
